CHEK1 knockdown 96h MCF7
Homo sapiens, Enrichr library L1000 Kinase and GPCR Perturbations

Set type: genes differentially expressed after knockdown, knockout, mutation or overexpression of the named gene
Resource: https://clue.io/

Up-regulated or higher (300):
RPLP0, RPL6, PPP2R5A, RPL23A, AOC4P, SUPT7L, PCDHGA8, AK2, UQCRH, KCNA4, RASGRF1, FASTKD4, GARS1, CHRNB4, ROCK1, DNAH6, UBE3A, MTHFSD, TUBA8, ZNF451, ACOT8, CHRNA10, EFR3B, MINDY2, DNAAF1,
ASXL1, CLDN11, BPESC1, AP5M1, OR11A1, ZFTRAF1, LHFPL6, COPE, RPL30, H2BC13, LRRN2, BZW2, ASB9, RPS28, TAS2R7, OR2F1, PRPS1L1, EEF1G, COL6A3, TLR4, AVPI1, HRH4, ADAMTS20, OR7C1, RGS6,
UBC, MAST1, GML, CANT1, CREBZF, ARHGAP24, COPS8, LCOR, SLC4A2, EAPP, ADRB2, PDZD7, CMKLR2, UBTD1, MARCHF5, QPCTL, ZNF304, NOL7, C14ORF56, RPS24, SLC66A3, ABCA7, PSPC1, KLHDC4, BTG4,
AAK1, FMOD, CGGBP1, ENY2, RPL7, ABHD2, CD300C, RPS13, NR2C1, MYB, FSTL4, PPIA, GTPBP10, RPS2P45, ATP10A, GRK4, HIF3A, ASIC3, ZFHX2, PRDM10, SLC28A1, DCUN1D1, MRM1, MICA, ERC1,
XPO7, IFNG, TEX41, SCARB1, REPS1, ARAP1, ZRSR2, SRPK2, PDCD5, TRPM3, PRKD1, THAP4, RPL3, RBM19, ERICH1, EGOT, ZNF471, NSUN7, SLC25A4, TUBA1B, FUT5, H1-6, CRIP1, NOL12, USH2A,
RPS23, PRR34, SPTBN5, EDRF1, OCLM, CCN4, RAD52, RPS15, PRPF3, PSMD12, CEP41, SYT12, FICD, EEF1A1, PTPRJ, CHRNB3, COPB2, MCF2, DET1, IL1RAPL1, BTF3, PIK3R4, GBF1, ENTREP3, NFASC,
TM7SF3, MRPL35, H4C7, GEMIN7, DBT, PDPR, IARS2, RPLP1, TMPRSS15, RECQL5, AKAP8L, WNT2B, GRM7, RPS4X, RESF1, ATXN7L1, ESF1, DCAF13, GPATCH4, PTRH2, FAM106A, CEP152, AFF2, EPHA5, MRPL20,
TAS2R8, STK38, RPL13, LRP2BP, CCDC82, MAML3, GTF3C2, HSPA1L, LRP5L, C9ORF38, MEAK7, DRC3, ATP6V0A4, NOX3, RPS10, FAM50B, GDNF, LZTR1, H2BC4, RBMXL2, INE1, ZP2, CFAP74, TAP2, GDAP2,
MTF1, DLGAP1, SLC20A2, FDFT1, PSMA4, LOC440792, TNIP3, TIMM22, BCO1, PRRG2, HECW1, SLC48A1, MROH9, LILRA1, SLC38A10, SPHK2, LOC729799, MKLN1, LPA, ATG7, MLX, DENND6B, OR2J2, GNL3, CHD4,
LOC100131510, JADE3, HBB, AQP2, RPL41, RPL4, SMIM2, TLX1, MACF1, ATG10, MOCS2, OPRK1, KLHL18, TPT1, LOC100130354, ADAR, CYLC1, TMEM212, SART3, MRPS11, RAPGEF3, HOXC4, LINC00574, MTNAP1, OSBPL2,
ZC3H7B, BTBD18, RPL7A, RPL24, SRSF8, TBR1, EFCAB6, DNAI2, BTN2A2, EIF2B4, GJA9, CEP162, ACTG1, SUCLG2, ANAPC13, H2BC7, PLA2G15, H2BC12, RPS18, IFNA10, ZC3H15, ABCD4, EMC2, INHBC, ARHGEF15,
ANKMY1, RPS27, NOS1, AKAP9, DDX21, MTO1, LINC02249, RPL34, GNRHR, ABCA6, RNF126P1, PES1, CYP2C18, PIN1P1, FFAR3, EPS15L1, CDK20, YTHDC1, IFNA6, SYF2, EPB41L5, TNXB, TSHZ2, CCNK, GRIA3

Down-regulated or lower (300):
AARSD1 ABCD1 ADCK2 ADD1 ADRA1A AFDN AGAP2 AIRE AKAP3 ALDOAP2 ANKRD36BP2 APBB1 APC2 APH1A APOL5 ATF2 ATP8B3 B3GNT2 BCL7C BPY2 BRDT BRPF1 BSG BTBD3 BTN2A3P
C2CD5 C2orf72 C3orf36 C9orf40 CACNA1I CACNG4 CACNG5 CASS4 CCDC28B CCKAR CCNT2 CD46 CD5 CD6 CDC14A CDH1 CDK2 CDK3 CDK5R2 CENPO CEP170B CEP72 CER1 CERS6 CFL1
CHEK1 CHMP4A CHRM2 CHRNB1 CIB2 CNGB1 CNTNAP2 CRYBG2 CSDC2 CSDE1 CSN1S1 CSPG5 CSRP1 CSTF2T CTDP1 CTDSPL CTSO CYP2A7P1 DCAF15 DENND2D DERL2 DGKQ DMTN DNAJC22 DOCK6
DPF1 DPY19L1P1 DSCC1 DSTNP2 DUX4L8 E2F6 EEF1B2 EIF4EBP2 ELAVL4 EPB41L2 EPHA4 FAF2 FAM182B FAM186A FCRL2 FGFR3 FIRRM FOXM1 FZD2 G6PC2 GABRQ GARNL3 GDF15 GJA3 GLP1R
GLRA1 GMEB2 GNA11 GPR68 GPS2 GPSM2 GSTM1 GTF3C5 GUCY1B2 H1-1 H2AX HABP4 HAND1 HIC1 HMGCS1 HOXB8 HOXD11 HOXD13 HROB HSD3B2 ICAM1 IFT25 IGHA1 IL11RA IL22
INPP1 INPP5J IQSEC3 IRS4 KCND1 KCNJ5 KCNQ4 KHSRP KIF2A KLF17P1 KLHL23 KMT5A KNTC1 KRT1 KRT35 KRTAP1-3 LBR LGALSL LHCGR LINC01565 LINC01587 LLPH LMAN1L LMNB2 LMTK2
LMX1B LOC100287483 LPAR2 LRRC14 LSM5 LSM6 LSR LUZP4 MAP3K9 MARK2 MCM7 MED16 MEX3D MOSPD3 MS4A5 MTA1 MUC8 MYH15 MYO3A N4BP3 NAG18 NCAPH2 NCR1 NDRG4 NECTIN1
NEUROD4 NOD1 NPPB NSG1 NSL1 NT5DC2 NUP62 NUP85 NXF3 OR1A1 OR3A2 OSBPL7 PACC1 PAIP1 PAPOLB PARP11 PAX7 PBX2 PCDH1 PCDHB1 PCDHGA1 PCIF1 PDE6A PECR PGAM2
PGRMC1 PHF2 PIDD1 PIGH PIGQ PLEKHH3 PLK4 PLPP3 PLSCR4 PNMA2 POLQ POLR2D POU6F2 PPDPF PPP1R12B PPP1R2C PPP1R8 PPP2R5D PRKCE PRKD3 PRODH2 PSMB8 PSME4 PTGIS RAB3IL1
RACGAP1 RAD17 RAPSN RBBP9 RFC4 RGR RNASEH2B RPAIN RPS3A RRP1B RUNX2 S100A13 SCD5 SCRG1 SENP5 SF3A3 SGCA SGCB SIX6 SLC10A3 SLC25A21 SLC25A42 SLC26A1 SLC41A3 SLC9A7
SNTA1 SOX1 SOX14 SOX21 SPEN STAU2 STK25 STMN1 STMN3 STX8 TACR3 TBX4 TCF3 TEX13A THOC1 TIAM1 TIGD6 TLCD3A TLK1 TMPRSS2 TOR1A TRIM21 TRMT9B TRPC3 TUBBP5
UBR4 UPK2 USP33 UTF1 VASH1 VIPR2 WASHC5 WDR25 WNT3 WNT8B WTAP XIST YES1 YIF1B YIPF5 ZBTB17 ZBTB39 ZNF197 ZNF227 ZNF239 ZNF267 ZNF576 ZNF688 ZNF816 ZNF835
